# BRD-A15415227_-666_MCF7_6.0_h_10.0_um

Organism: Homo sapiens
Source: Harmonizome dataset LINCS L1000 CMAP Signatures of Differentially Expressed Genes for Small Molecules
Set type: small molecule perturbation
Association: gene-small molecule associations by differential expression of gene following small molecule perturbation
Measurement: gene expression by L1000 assay

Increased expression (16):
SRGN, CLCA4, 1060P11.3, CD47, CCL8, AKR1C1, GLUD1, TF, CAV2, GABRP, ANXA1, AKR1C2, AKR1C3, IKZF1, BBOX1, PXMP2

Decreased expression (3):
RNF167, BACE2, IGFBP7
